Gene set: CPC013 NPC 24H-mls-0435534.0001-10.0
Species: Homo sapiens
Database: Enrichr library LINCS L1000 Chem Pert
Set type: genes differentially expressed after treatment with a drug or compound
Resource: https://clue.io/

Up-regulated or higher (81):
ADAMTS8, ADGRG1, ANXA7, APOBEC3A, APOBEC3B, ARHGAP28, ARHGDIA, ARHGEF10, ASAP2, ASMTL, BEX4, CACNB2, CCND2, CDH3, CEP104, CHML, CIZ1, CLCNKB, CPOX, CSK, CTSE, CTSS, CYP1A2, DEPTOR, DNMT1,
ENDOU, ERO1A, FERMT2, G6PC2, GMNN, GPD2, HUNK, HUS1, IGHM, IL12A, IL17RC, IL5RA, INTS9, ITCH, ITGA2B, KAT8, KCND3, KCNJ12, KLHDC8A, KLHL9, LAP3, LOC100170939, METTL4, MLEC, MRFAP1L1,
MSX1, MVB12B, NCK1, NOC2L, NPDC1, NPRL3, P2RX5, PDE4DIP, PGM5, PHKA1, PLIN3, PSG3, PSMB1, PTMA, REEP4, RPAP1, SFRP1, SIGLEC8, SPICE1, SYNRG, TAF6, TBC1D1, TCF12, TDRD3, TJAP1,
TM4SF1, VEGFA, WSB1, XK, YME1L1, ZKSCAN5

Down-regulated or lower (65):
- NALF2 (NALCN channel auxiliary factor 2)
- ZSCAN12 (zinc finger and SCAN domain containing 12)
- CIB2 (calcium and integrin binding family member 2)
- CLEC7A (C-type lectin domain containing 7A)
- NPR2 (natriuretic peptide receptor 2)
- GDI2 (GDP dissociation inhibitor 2)
- CD7 (CD7 molecule)
- ESS2 (ess-2 spliceosome associated protein)
- ADI1 (acireductone dioxygenase 1)
- RARB (retinoic acid receptor beta)
- ARMCX6 (armadillo repeat containing X-linked 6)
- ARHGAP15 (Rho GTPase activating protein 15)
- COLGALT2 (collagen beta(1-O)galactosyltransferase 2)
- PRKACA (protein kinase cAMP-activated catalytic subunit alpha)
- DNAJC9 (DnaJ heat shock protein family (Hsp40) member C9)
- HCG4 (HLA complex group 4)
- DPY19L2P2 (DPY19L2 pseudogene 2)
- DNPH1 (2'-deoxynucleoside 5'-phosphate N-hydrolase 1)
- FAM149B1 (family with sequence similarity 149 member B1)
- ARHGAP35 (Rho GTPase activating protein 35)
- GTPBP4 (GTP binding protein 4)
- TBP (TATA-box binding protein)
- TSPAN6 (tetraspanin 6)
- PMPCA (peptidase, mitochondrial processing subunit alpha)
- JPT2 (Jupiter microtubule associated homolog 2)
- DPT (dermatopontin)
- KHDC4 (KH domain containing 4, pre-mRNA splicing factor)
- ITGB3 (integrin subunit beta 3)
- DEPDC5 (DEP domain containing 5, GATOR1 subcomplex subunit)
- REX1BD (required for excision 1-B domain containing)
- CFLAR (CASP8 and FADD like apoptosis regulator)
- CEACAM5 (CEA cell adhesion molecule 5)
- BTC (betacellulin)
- CDH2 (cadherin 2)
- KCNAB1 (potassium voltage-gated channel subfamily A regulatory beta subunit 1)
- BCLAF1 (BCL2 associated transcription factor 1)
- APBB2 (amyloid beta precursor protein binding family B member 2)
- BCR (BCR activator of RhoGEF and GTPase)
- BRD7 (bromodomain containing 7)
- RETREG2 (reticulophagy regulator family member 2)
- DHRS2 (dehydrogenase/reductase 2)
- CADM4 (cell adhesion molecule 4)
- UTP14A (UTP14A small subunit processome component)
- BFAR (bifunctional apoptosis regulator)
- ALOX5AP (arachidonate 5-lipoxygenase activating protein)
- ARID1A (AT-rich interaction domain 1A)
- ZYX (zyxin)
- ST3GAL6 (ST3 beta-galactoside alpha-2,3-sialyltransferase 6)
- FUBP1 (far upstream element binding protein 1)
- IGFBP1 (insulin like growth factor binding protein 1)
- CEP83 (centrosomal protein 83)
- ADCY2 (adenylate cyclase 2)
- EIF5A (eukaryotic translation initiation factor 5A)
- ZSCAN16 (zinc finger and SCAN domain containing 16)
- HMGCS1 (3-hydroxy-3-methylglutaryl-CoA synthase 1)
- CD27 (CD27 molecule)
- CD207 (CD207 molecule)
- PNLIPRP2 (pancreatic lipase related protein 2 (gene/pseudogene))
- NR2F6 (nuclear receptor subfamily 2 group F member 6)
- C6orf47 (chromosome 6 open reading frame 47)
- ARRB2 (arrestin beta 2)
- AGRN (agrin)
- NPBWR2 (neuropeptides B and W receptor 2)
- ATP2A3 (ATPase sarcoplasmic/endoplasmic reticulum Ca2+ transporting 3)
- EPS8 (EGFR pathway substrate 8, signaling adaptor)
